Organism: Homo sapiens
Source: Enrichr library LINCS L1000 Chem Pert
Set type: genes differentially expressed after treatment with a drug or compound
Resource: https://clue.io/

Up-regulated or higher (84):
QDPR, VSNL1, PEG10, EFNB2, NR3C1, SLC12A2, GREM1, CPS1, H2AC6, NMRK1, BTG1, AKR1C1, ARHGEF3, SELENOP, TBX3, SERPINI1, ACSL3, CEMIP, FLRT3, MAF, TKTL1, H1-2, CD24, KLHL24, DDX3Y,
SERPINE1, H3C10, BEX1, RNASET2, NCAM1, SLC25A4, AOPEP, GSTA4, TSPAN7, SCPEP1, LAMP2, TXNIP, NEU1, SULF1, NEDD9, TSC22D1, MARCKSL1, ACKR3, LSR, FGG, CCNG2, GM2A, IL13RA2, RRAGC, STXBP1,
PLEKHB1, NPTX2, ATP6AP2, ITGA6, PRUNE2, PRAF2, CEMIP2, ASCL1, IL1R2, NOSIP, GADD45A, CADM1, SQOR, RYBP, NEBL, SAT1, CD59, AKAP13, JAM2, IGFBP3, GSDMB, LGMN, GPX2, H2BC4, KRT14,
H2BC21, AUTS2, TSPAN13, KIF2C, H2BC5, H2BC8, TPST2, ALDOC, DSP

Down-regulated or lower (83):
- ADORA2B (adenosine A2b receptor)
- BRCA1 (BRCA1 DNA repair associated)
- CAD (carbamoyl-phosphate synthetase 2, aspartate transcarbamylase, and dihydroorotase)
- CCND1 (cyclin D1)
- CDC25A (cell division cycle 25A)
- CDC6 (cell division cycle 6)
- CDK2 (cyclin dependent kinase 2)
- CDT1 (chromatin licensing and DNA replication factor 1)
- CENPU (centromere protein U)
- CFH (complement factor H)
- CLDN7 (claudin 7)
- COCH (cochlin)
- COL1A1 (collagen type I alpha 1 chain)
- COL3A1 (collagen type III alpha 1 chain)
- COL5A1 (collagen type V alpha 1 chain)
- CXCL8 (C-X-C motif chemokine ligand 8)
- DNAJC9 (DnaJ heat shock protein family (Hsp40) member C9)
- DNPH1 (2'-deoxynucleoside 5'-phosphate N-hydrolase 1)
- DSCC1 (DNA replication and sister chromatid cohesion 1)
- DTL (denticleless E3 ubiquitin protein ligase adapter)
- EMP3 (epithelial membrane protein 3 (MAM blood group))
- ENO1 (enolase 1)
- EREG (epiregulin)
- FEN1 (flap structure-specific endonuclease 1)
- FHL2 (four and a half LIM domains 2)
- FKBP14 (FKBP prolyl isomerase 14)
- GINS1 (GINS complex subunit 1)
- GINS2 (GINS complex subunit 2)
- HELLS (helicase, lymphoid specific)
- HMGB1 (high mobility group box 1)
- HOXA10 (homeobox A10)
- HSPA8 (heat shock protein family A (Hsp70) member 8)
- IGF1 (insulin like growth factor 1)
- INPP4B (inositol polyphosphate-4-phosphatase type II B)
- JADE2 (jade family PHD finger 2)
- LDLR (low density lipoprotein receptor)
- LIG1 (DNA ligase 1)
- LMNB1 (lamin B1)
- LMNB2 (lamin B2)
- LOXL1 (lysyl oxidase like 1)
- LTF (lactotransferrin)
- LY6E (lymphocyte antigen 6 family member E)
- MCM10 (minichromosome maintenance 10 replication initiation factor)
- MCM2 (minichromosome maintenance complex component 2)
- MCM3 (minichromosome maintenance complex component 3)
- MCM4 (minichromosome maintenance complex component 4)
- MCM5 (minichromosome maintenance complex component 5)
- MCM6 (minichromosome maintenance complex component 6)
- MCM7 (minichromosome maintenance complex component 7)
- MDK (midkine)
- MELK (maternal embryonic leucine zipper kinase)
- MSH6 (mutS homolog 6)
- MTHFD1 (methylenetetrahydrofolate dehydrogenase, cyclohydrolase and formyltetrahydrofolate synthetase 1)
- MUC1 (mucin 1, cell surface associated)
- MUC16 (mucin 16, cell surface associated)
- MYBL2 (MYB proto-oncogene like 2)
- NIBAN1 (niban apoptosis regulator 1)
- PARP2 (poly(ADP-ribose) polymerase 2)
- PCLAF (PCNA clamp associated factor)
- PFAS (phosphoribosylformylglycinamidine synthase)
- PGAM1 (phosphoglycerate mutase 1)
- PLAGL1 (PLAG1 like zinc finger 1)
- PLOD2 (procollagen-lysine,2-oxoglutarate 5-dioxygenase 2)
- PLSCR1 (phospholipid scramblase 1)
- POLE2 (DNA polymerase epsilon 2, accessory subunit)
- PPARG (peroxisome proliferator activated receptor gamma)
- PSMC3 (proteasome 26S subunit, ATPase 3)
- PYCR1 (pyrroline-5-carboxylate reductase 1)
- RAB31 (RAB31, member RAS oncogene family)
- RAD51AP1 (RAD51 associated protein 1)
- RFC3 (replication factor C subunit 3)
- RPIA (ribose 5-phosphate isomerase A)
- RRM2 (ribonucleotide reductase regulatory subunit M2)
- SCGB2A1 (secretoglobin family 2A member 1)
- SEMA3C (semaphorin 3C)
- SFRP4 (secreted frizzled related protein 4)
- SLC29A1 (solute carrier family 29 member 1 (Augustine blood group))
- SLC4A4 (solute carrier family 4 member 4)
- SRC (SRC proto-oncogene, non-receptor tyrosine kinase)
- TSPAN8 (tetraspanin 8)
- TYMS (thymidylate synthetase)
- UGDH (UDP-glucose 6-dehydrogenase)
- XIST (X inactive specific transcript)

Gene set: LJP005 MCF7 24H-XMD16-144-3.33
